Gene set: Tolcapone_SW 1271
Species: Homo sapiens
Database: Harmonizome dataset Tahoe Therapeutics Tahoe 100M Perturbation Atlas
Description: Tolcapone perturbation in SW 1271 cell line (Tahoe Therapeutics)
Set type: drug perturbation
Association: gene-drug perturbation associations by differential expression of gene following drug perturbation
Measurement: gene expression by RNA-seq

Increased expression (100):
HSP90B1 SMAD3 HSP90AA1 HNRNPA2B1 CRIM1 ZSWIM6 MACF1 HIVEP2 MYH9 DSCAM SQSTM1 HSP90AB1 LOC112694756 HNRNPU MBNL2 ARL15 TBC1D8 GOLGB1 SPTAN1 IL6ST PALM2AKAP2 INTS6 KIF5B AKAP9 ATXN1
PHF3 BICD1 ELL2 PBX3 FNIP1 PHF20 NFAT5 YAP1 TXNRD1 DYNC1H1 FLNA CEP250 PITPNC1 HSPA8 NUMA1 HNRNPA1 SLC38A2 CTNNA1 BHLHE40 KIAA1958 UBR5 CANX BIRC3 NAP1L1 DDX5
ZEB1 ABL1 CALU PDE4D ARHGEF12 BDP1 DGKD RALY APLP2 AHNAK ARIH1 ANO6 ALCAM NT5E NAV2 PRKDC SPTBN1 SEMA3A PMEPA1 YWHAE BASP1 FMNL2 SAMD4A TPX2 SERINC1
PYGL USP9X SLC2A3 YLPM1 UBR4 CLTC TJP1 DST RB1CC1 SCD IPO7 SREK1 SATB2 CKAP2 ZNF292 RPL4 MCL1 SERBP1 PCBP2 EIF4G2 NPC1 PLAUR SFTPA2 PPP1R15A STAT3

Decreased expression (100):
- GAPDH (glyceraldehyde-3-phosphate dehydrogenase)
- ZC3HAV1 (zinc finger CCCH-type containing, antiviral 1)
- POTEF (POTE ankyrin domain family member F)
- TPT1 (tumor protein, translationally-controlled 1)
- SERPINE2 (serpin family E member 2)
- FTH1 (ferritin heavy chain 1)
- PTMA (prothymosin alpha)
- LRRFIP1 (LRR binding FLII interacting protein 1)
- SLC25A37 (solute carrier family 25 member 37)
- N4BP2L2 (NEDD4 binding protein 2 like 2)
- TMSB10 (thymosin beta 10)
- DDX60 (DExD/H-box helicase 60)
- IER3 (immediate early response 3)
- RPL35A (ribosomal protein L35a)
- ZBTB20 (zinc finger and BTB domain containing 20)
- NALCN (sodium leak channel, non-selective)
- NPEPPS (aminopeptidase puromycin sensitive)
- HLA-B (major histocompatibility complex, class I, B)
- TANC2 (tetratricopeptide repeat, ankyrin repeat and coiled-coil containing 2)
- MARCKS (myristoylated alanine rich protein kinase C substrate)
- TRPC4AP (transient receptor potential cation channel subfamily C member 4 associated protein)
- TIMP1 (TIMP metallopeptidase inhibitor 1)
- ZFHX3 (zinc finger homeobox 3)
- MAPKAP1 (MAPK associated protein 1)
- UBE2E2 (ubiquitin conjugating enzyme E2 E2)
- S100A6 (S100 calcium binding protein A6)
- WARS1 (tryptophanyl-tRNA synthetase 1)
- IFIT2 (interferon induced protein with tetratricopeptide repeats 2)
- MTHFD1L (methylenetetrahydrofolate dehydrogenase (NADP+ dependent) 1 like)
- CELF1 (CUGBP Elav-like family member 1)
- LMO7 (LIM domain 7)
- PARD3 (par-3 family cell polarity regulator)
- CXCL8 (C-X-C motif chemokine ligand 8)
- CNOT2 (CCR4-NOT transcription complex subunit 2)
- CD2AP (CD2 associated protein)
- OPTN (optineurin)
- EXOC6B (exocyst complex component 6B)
- RPS23 (ribosomal protein S23)
- UNC13A (unc-13 homolog A)
- RAI14 (retinoic acid induced 14)
- IFI44 (interferon induced protein 44)
- ENO1 (enolase 1)
- B2M (beta-2-microglobulin)
- ZMYND8 (zinc finger MYND-type containing 8)
- MYO10 (myosin X)
- H3-3B (H3.3 histone B)
- PHLDB2 (pleckstrin homology like domain family B member 2)
- BTBD9 (BTB domain containing 9)
- S100A10 (S100 calcium binding protein A10)
- PAG1 (phosphoprotein membrane anchor with glycosphingolipid microdomains 1)
- ERC1 (ELKS/RAB6-interacting/CAST family member 1)
- HLA-A (major histocompatibility complex, class I, A)
- RBM25 (RNA binding motif protein 25)
- POM121C (POM121 transmembrane nucleoporin C)
- RPS21 (ribosomal protein S21)
- LDHA (lactate dehydrogenase A)
- RPS6 (ribosomal protein S6)
- SRGAP1 (SLIT-ROBO Rho GTPase activating protein 1)
- ARID2 (AT-rich interaction domain 2)
- TMBIM1 (transmembrane BAX inhibitor motif containing 1)
- OASL (2'-5'-oligoadenylate synthetase like)
- GNPDA1 (glucosamine-6-phosphate deaminase 1)
- STXBP5 (syntaxin binding protein 5)
- PTPRG (protein tyrosine phosphatase receptor type G)
- PRR16 (proline rich 16)
- ANXA2 (annexin A2)
- S100A9 (S100 calcium binding protein A9)
- GNAS (GNAS complex locus)
- ERBIN (erbb2 interacting protein)
- USP3 (ubiquitin specific peptidase 3)
- CHCHD2 (coiled-coil-helix-coiled-coil-helix domain containing 2)
- FRMD6 (FERM domain containing 6)
- RPL36 (ribosomal protein L36)
- BPTF (bromodomain PHD finger transcription factor)
- MAP4K4 (mitogen-activated protein kinase kinase kinase kinase 4)
- RNF149 (ring finger protein 149)
- IGF2 (insulin like growth factor 2)
- ETFA (electron transfer flavoprotein subunit alpha)
- CASP4 (caspase 4)
- PPIG (peptidylprolyl isomerase G)
- DYNLRB1 (dynein light chain roadblock-type 1)
- NPR2 (natriuretic peptide receptor 2)
- PTPN14 (protein tyrosine phosphatase non-receptor type 14)
- PODXL (podocalyxin like)
- IFITM3 (interferon induced transmembrane protein 3)
- PTP4A2 (protein tyrosine phosphatase 4A2)
- THSD4 (thrombospondin type 1 domain containing 4)
- RPS16 (ribosomal protein S16)
- CCAR1 (cell division cycle and apoptosis regulator 1)
- HILPDA (hypoxia inducible lipid droplet associated)
- ZFC3H1 (zinc finger C3H1-type containing)
- JAZF1 (JAZF zinc finger 1)
- RIPK1 (receptor interacting serine/threonine kinase 1)
- ODR4 (odr-4 GPCR localization factor homolog)
- RSAD2 (radical S-adenosyl methionine domain containing 2)
- ZKSCAN1 (zinc finger with KRAB and SCAN domains 1)
- IMMP2L (inner mitochondrial membrane peptidase subunit 2)
- POMP (proteasome maturation protein)
- ALKBH1 (alkB homolog 1, histone H2A dioxygenase)
- TPM4 (tropomyosin 4)
